Organism: Homo sapiens
Source: BioGRID ORCS
Library: Human CRISPR Library v.1.1 (CRISPRn, knockout, Cas9)
Format: Pool, negative selection
Genes scored: 17995
Analysis: BAGEL
Hit criterion: Score.1 (Bayes Factor) > 0.0
Study: Behan FM (2019), PMID 30971826

Hits (1716):
WDR18, SPC24, ATP6V0D1, ERVW-1, HEATR1, SYMPK, DDX49, SEC61G, ATP6V1B2, CDK1, GSPT1, SEC61A1, DAD1, CFAP298, SNRPD2, NAA15, CKAP5, LONP1, RPA2, BRIX1, NRDE2, TUBGCP3, DTYMK, SOD1, EIF3A,
TCP1, BUB3, PSMB4, MCM7, SPCS3, SART3, PSMC5, PRKRA, FARSB, NAT10, GINS1, RCL1, PCNA, VARS1, PPIL2, CLP1, SNRPB2, IARS1, CTCF, PSMC2, ILF3, ATP6V1C1, ANAPC1, DYNLL1, NPLOC4,
TSR1, RPL10A, TUBG1, KIN, CCNA2, BUD31, ALG1L1P, KCTD10, TRAPPC8, TARS1, PLK1, ATP2A2, SPC25, POLR1B, COPB2, PPAN, RACGAP1, POLD2, ATP6V1A, AQR, COPB1, SF3B2, NUP88, XRCC6, TRAPPC11,
RPF2, ERCC3, CPSF3, ANAPC10, INCENP, ESPL1, WDR33, MED31, SF3A3, PSMC6, MED30, COPS8, CCT3, ISCU, IPO11, HSPE1, HSPD1, HSPA9, HMGCS1, H2BC7, H2BC3, HINFP, GTPBP4, GPN1, RACK1,
FAU, FAM86B1, ERH, EIF4A3, EIF3I, EIF3B, EIF2S3, EIF1AX, EFTUD2, EEF2, EEF1A1, ECD, DYNLRB1, DTL, DHDDS, DDX56, DDX54, DDX47, DDB1, DBR1, DARS1, CRNKL1, INTS11, COPS5, CHMP2A,
CENPK, CDC27, CDC16, CCT8, CCNK, YJU2, BRF2, BIRC5, BCL2L2-PABPN1, BANF1, AURKB, ATP6V0C, ARL2, ALDOA, ABCE1, YRDC, YARS1, WEE1, WDR75, WDR70, WDR1, BUD23, VPS28, VCP, UTP6,
UPF2, UFD1, UBTF, UBL5, UBE2I, UBA52, U2AF1, POLR1F, TUBGCP4, TUBB, TRMT112, TRAPPC3, TRAPPC1, TOP2A, TONSL, THOC2, TBL3, SSU72, SS18L2, SRSF3, SRSF2, SRP54, SRP19, SNRPG, SNRPF,
SNRPE, SNRPD3, SNRPD1, SNRPA1, SNRNP25, SNRNP200, SNAP23, SMU1, SF3B5, SF3B3, SF3B6, SF1, SEC13, SARS1, RUVBL2, RTF2, RSL24D1, RRN3, RRM1, RPS8, RPS7, RPS3, RPS29, RPS28, RPS27A,
RPS23, RPS20, RPS19, RPS16, RPS15A, RPS15, RPS14, RPS13, RPS12, RPS11, RPLP0, RPL8, RPL7, RPL5, RPL38, RPL37A, RPL36A, RPL36, RPL34, RPL32, RPL31, RPL30, RPL3, RPL26, RPL23A,
RPL23, RPL21, RPL18A, RPL17, RPL15, RPL13, RPL12, RPL11, RPA3, RPA1, RGPD6, RFC5, RCC1, RANGAP1, RAN, QARS1, PUF60, PSMC3, PSMB6, PSMB3, PSMB1, PSMA7, PSMA6, PSMA4, PSMA3,
PSMA2, PSMA1, PRPF8, PRPF38A, PRPF31, PPWD1, PPIAL4G, POTEM, POLR3B, POLR3A, POLR2L, POLR2K, POLR2G, POLR2C, POLR2B, POLR2A, POLD1, PMPCB, PLK4, PHF5A, PHB2, PHB1, PCID2, PAFAH1B1, LTO1,
NUTF2, NUP93, NUBP1, NSF, NPIPA5, NOP58, SNU13, NEDD8, NCBP2, NCBP1, CIAO3, NAPA, NAA50, MED6, MED11, MDN1, MAT2A, MARS1, MAK16, MAD2L1, LSM7, LSM5, LSM3, LSM2, LRR1,
KIF11, KPNB1, CSE1L, PAK1IP1, GGPS1, PRELID1, YBX1, GAPDH, PSMD11, KIF23, NSL1, CDT1, LYRM4, DHX15, UBIAD1, XAB2, BYSL, POLR2F, GPN2, NUF2, NOP16, POLR3H, CDC23, RFC2, USP39,
RRS1, EIF3D, RPS21, MTREX, INTS9, SRSF1, ARMC7, MFAP1, RPL19, SMC1A, EIF3CL, SUPT16H, SLC35B1, PRPF19, TAF1C, CIAO2B, SUPT6H, INTS2, ANKLE2, RPSA, EIF3F, CAPZB, PNO1, NUP85, NDC1,
ABCB7, H3C13, NIFK, NIP7, TXNL4B, ARIH1, LCE1E, PRIM1, CHMP4B, RBMX, KAT8, HAUS4, SPDL1, SYVN1, GTF2A2, ZBTB35, MCM6, TRMT5, SRSF7, DYNC1I2, NARS1, KARS1, PRPF4, SGO1, TUBGCP2,
SLU7, TANGO6, CENPM, HNRNPK, RPL27A, SACM1L, KRTAP5-10, DKC1, NUP160, POP1, RPP38, TAF1B, LAS1L, CDK9, CPSF2, SEH1L, NOP56, WDHD1, TOP3A, PRELID3B, ABT1, ACTL6A, RAE1, CHAF1B, PRPF40A,
PPP1R10, CDC5L, PSMA5, HNRNPU, UTP4, FBXW11, PSMD6, POLE, TAF6, IGBP1, ACTR10, MED14, SRBD1, LUC7L3, DIMT1, RARS1, POLR2D, SDAD1, MPHOSPH10, HNRNPL, CDC7, KANSL2, PSMB5, NUP155, CCND1,
EIF6, CCT6A, POMP, PWP2, POLA2, RAC1, CNOT3, ARFRP1, UTP18, TUBGCP6, TAF1A, SRSF11, RPS5, TUT1, FDX2, RBM17, EIF3G, TOMM22, CUL3, SNAPC3, MED28, METTL16, EIF2B2, ANAPC4, MED20,
SSRP1, EIF3C, ARGLU1, POLR1C, TSR2, ZMAT2, TBCD, NKAP, RPN1, CIAPIN1, NOP10, EXOSC9, DHX37, UPF1, ZNHIT2, DDX51, LSM4, PSMD12, MCM3AP, SNW1, RPS2, SNRNP27, SMNDC1, ADAR, OGDH,
PSMB2, PCBP2, UTP20, RPL37, RNGTT, SF3B4, RPL18, RIOK2, AARS1, GTF3A, GPKOW, MCM5, RPAP1, NVL, IMP4, CHEK1, PCBP1, RABGGTA, RBX1, RBM25, DDX52, KIF18A, ARCN1, HAUS1, TOPBP1,
CEP192, GBF1, COPS4, HAUS3, H2BC15, POLR2E, HAUS6, FCF1, INTS4, NEDD1, TTC27, RBBP6, TNPO3, U2AF2, CARS1, PRPF38B, PSMD3, NRF1, SNUPN, BOP1, GTF2E1, PRAMEF6, POP5, SNRNP35, NOL6,
NOB1, RAD51, NOP14, UTP15, HAUS5, ORC6, HMGCR, ANAPC5, ACTB, VIRMA, RRP1, COPS6, EIF2B5, NAA38, LARS1, FBXO5, GRPEL1, ELOB, URB1, CDC45, BRD4, ITGAV, DHX8, TRAPPC2, PNN,
THOC3, PSMB7, SCFD1, MVK, CTDP1, COPA, RSL1D1, DDX21, USPL1, SRCAP, ALG11, TFIP11, RPL6, EPRS1, SMG6, DNAJA3, DDX20, DUT, RPLP1, PHAX, GNL3, POLR1E, COPS2, RFC3, RBM14,
DHX9, PPIL4, UBA1, EIF2B4, NOP53, RAD17, SMC3, CFL1, RPL27, STX18, TOP1, GARS1, EIF2B3, RRP7A, TRA2B, SYS1, SEM1, XRCC5, WDR82, TICRR, SDE2, PAM16, SKA1, NOL7, RBBP4,
NSA2, NLE1, EIF4E, TRAPPC13, SNRPB, H2BC13, AATF, WDR43, CCT7, TUBA1B, MMS22L, EXOSC7, NOL10, CIAO1, ARL1, SAP30BP, CLNS1A, NUS1, PDRG1, INTS7, HCFC1, MED4, FIP1L1, POLR3F, DHX16,
TARDBP, PSMD13, AAMP, PES1, EIF4A1, PRC1, TRNT1, GTF2B, ATP6V1E1, ATR, UBE2M, FAM32A, EIF3E, TP53RK, DNMT1, CDC20, CENPW, RPL4, RPP30, HNRNPH1, SMC6, HSCB, CENPN, RPS18, GMPS,
WARS1, RPS24, YKT6, RPAP2, SMC5, METTL14, MED21, NCAPG2, RIOK1, RINT1, EXOSC6, EXOSC2, POLR1H, TSLIG1, THOC5, NOC4L, POLR3E, EXOSC3, LTV1, FARSA, NHP2, WDR36, THOC1, USP36, TPR,
DDX11, RMP64, MTBP, COPE, RABGGTB, DDX10, GNL2, RPL28, NOL12, DONSON, RPP14, NUP58, GABPA, ISY1, NGDN, URI1, PCF11, GPS1, PGGT1B, RPL14, POLR2H, RPS6, SF3A2, VPS54, GOSR2,
PPP4C, FTSJ3, DHX36, CDK7, NUBP2, SNAPC4, RFC4, CCT2, PAF1, SON, RPL22, UTP25, SF3A1, SF3B1, CHMP6, MED27, TTK, CHAF1A, DDOST, TRAPPC5, PPA1, ETF1, PLGLB2, ISY1-RAB43, THAP1,
PPP2R1A, IFITM3, CDC123, NUDT21, TXNL4A, RUVBL1, RPS9, PSMD14, PPP1CB, IMP3, EIF2S1, EIF1AD, SPOUT1, ATP1A1, TBP, PKMYT1, GINS4, BRF1, SNAPC2, CHERP, TIMELESS, HNRNPM, POP7, DDX6, PTTG1,
LSM6, C19orf53, POLR2I, NOPCHAP1, WDR3, COG8, NOC2L, ELAC2, OSGEP, WDR12, EXOSC4, SPCS2, SRSF10, THOC7, ZPR1, GEMIN5, LIN52, CENPE, EIF5A, CDC37, PSMC4, INTS8, NSMCE2, ILF2, PPP1R12A,
TTC1, CAD, PDCD7, RRM2, RPL7L1, DDX59, NOL9, PPP1R11, TMA7, NDUFC2-KCTD14, CRCP, POLD3, DDX18, KCMF1, RPL10, ZNG1A, PAXBP1, CSNK1A1, NUP133, BET1, TOMM40, PMF1, DHX38, TBC1D3F, PPIA,
COPZ1, PPAN-P2RY11, CPSF1, H2BC4, ATP6V1D, H2AB1, ELOC, CHMP7, PSMC1, PABPN1, HSPA8, KRR1, ISG20L2, SAP18, SNRNP70, ACTR2, ZNF335, ELP3, MEPCE, DDX41, CDS2, DYNC1H1, RRP9, H2BC9, PREB,
RPL13A, POLE2, POLR1A, RNF113A, NCAPH2, IPO7, RPL24, RAB1B, RPP40, HEATR3, USP5, GGTLC2, MOB4, METAP1, H2AC17, H2AC14, RPF1, TPRKB, INTS3, CEBPZ, DSN1, POLR1G, ANLN, SUGP1, NPAT,
SLC7A6OS, PRPF6, U2SURP, GTF2A1, BCCIP, PMPCA, MCM2, ORC1, UTP11, ZNG1C, RPL35, NCAPD2, COPS3, CPSF4, GOLT1B, USP7, TMA16, LCE1A, SLC9B1, MTOR, GTF3C1, CWC22, PELP1, SFSWAP, IDH3A,
BMS1, DDX27, CTDNEP1, RPLP2, GMNN, CCNH, POLA1, XRN2, SNAPC1, DDX39B, WDR25, RTTN, CDC6, PGAM4, ERCC2, CDK11A, BCAS2, TUBA1C, CENPC, TGS1, PSMD1, H2BC21, SMC4, RPS10, PFDN2,
CDC73, MCM3, VPS13D, FNTA, SUPT5H, UBE2L3, MED29, HNRNPC, SASS6, GINS2, CDC26, ABCF1, UBA2, PRPF18, MIS12, RBBP8, CSNK2B, CDK12, NUP35, GTF2F1, SYF2, POP4, AKIRIN2, ZCCHC9, PMF1-BGLAP,
YAE1, PLRG1, FNTB, CHMP3, EIF5, SNRPC, EEF1B2, WDR5, PSMD2, CHMP1A, CTR9, TERF1, CSTF3, NAA20, SHQ1, PPP1R7, ANAPC2, MYBBP1A, POLR3K, GRWD1, ACTR6, CDC42, TCOF1, ESS2, VPS25,
ATP6V1G1, SLC3A2, INTS5, SENP6, NFYB, HYPK, WTAP, WDR77, MCM10, CHCHD4, NUP153, RNF103-CHMP3, KRTAP5-6, KRTAP5-11, DDX5, BANP, DHX35, FSAF1, KRTAP21-1, YTHDC1, EIF2S2, GFPT1, KAT5, ZNF830, TAF7,
ESF1, NUP205, PFDN6, SETD1A, RBM8A, EIF3M, PRAC1, NMD3, TAF10, CWF19L2, TRAIP, DUXA, ENY2, HAUS2, URB2, NPM1, SMC2, SFPQ, HDAC3, LCE2B, NUP54, ESCO2, TRAPPC2L, GINS3, HTATSF1,
MYC, RBM19, UBB, CCDC59, MIS18BP1, SRFBP1, DPH3, HJURP, NUMA1, SBNO1, ZC3H8, TRIM43, TIMM44, MMS19, PDCD2, SKA3, RAD1, RPL35A, COX17, GPATCH1, ATXN10, USP37, SAMM50, MRPL34, KNL1,
RASA4, PPP1R8, POLR3C, RNF20, DDX24, VTA1, DNAJC17, NOM1, CACTIN, RNMT, LCE2A, HAUS8, CENPI, TUBGCP5, IPO13, TAF12, NCAPD3, CCAR1, PTPN11, MASTL, CCT5, DCTN2, DDX46, TRPM7, XRN1,
AURKA, NOC3L, ADSS2, PISD, SEC23IP, TAF2, EGLN1, TRIM49D1, TRIAP1, MCRS1, NAA10, NOP2, ATP6V1H, EXOSC5, SLC39A7, SRRT, NAA25, TRRAP, DMAP1, IDI1, SNAPC5, COG1, STRAP, PSMD7, RHOQ,
IPPK, ALG1, TSG101, RBM39, INTS1, H2BC11, RPAP3, UBE2S, ZNF143, ARPC4, CDCA5, BUD13, SIN3A, SRP9, SRPRA, FMC1-LUC7L2, PRMT5, TRIM48, GGTLC1, AMD1, GTF3C2, MED10, TEX10, SBDS, ALYREF,
EBNA1BP2, WDR7, CINP, HAUS7, TIMM10, H3C14, H2BC6, NUP62, TELO2, YJU2B, DCTN5, RBBP5, LSG1, POTEI, SRP68, CENPL, TXN, DDX19A, GABPB1, KANSL1, GLRX5, ZNF207, VCY, NUP214, CENPA,
GEMIN8, MZT1, MIX23, NDC80, NSMCE3, SLBP, BNIP1, RRP36, PSMD4, KRTAP9-4, SKA2, KRTAP5-3, RNPS1, CPSF6, TTI1, CDK2, CDCA8, GTF2E2, ZC3H18, 729574, RPP25L, TOMM20, TBCC, UBE2D3, SLC7A1,
ATP6V1F, RAMAC, POLR1D, DDX23, CCT4, RNF4, MED7, STIL, HSPA13, RPN2, EXTL3, PRPF3, RPTOR, VCX2, CTAGE9, GEMIN4, HSPA5, NFS1, DNAJC8, SMG5, PLA2G10, GTF3C3, TTI2, POLR3D, AHCTF1,
PKM, FCGR1BP, RTF1, GMPPB, EIF3J, NUCLEOLIN, XPO1, RRP12, BCLAF1, ANAPC11, AFG3L2, NAPG, OSBP, ARPC3, PRCC, RBMX2, ELP4, DHX33, MED17, KIF20A, RHEB, CCDC86, UTP14A, PRMT1, CSTF1,
CTU2, NSMCE4A, NOL8, RPAIN, UGP2, FRG1, DENR, PRR13, ELP2, MAD2L2, NACA, HUWE1, DDX42, USP10, GRB2, SSX2, DHFR2, FAHD2B, FOSL1, ZNF407, NUP43, REV3L, H2AC6, CCDC179, NUP107,
THG1L, RBM22, H2BC17, HAPSTR1, NFYC, EXOSC8, ZNF593, TUBG2, RRP15, TAF8, NCK1, EIF4G2, RAB1A, PKN2, IK, LCE2C, PSMG3, DPAGT1, UBE3D, YWHAE, DAP, CHMP5, SRPRB, H2BC8, LETM1,
GPN3, ALG2, DDX17, SNRNP48, NUDC, DCTN3, CDC40, IPO5, DHFR, NOL11, COG7, DNAJC9, CLSPN, ATRIP, CTU1, PTK2, KRTAP12-4, CRCT1, LCE2D, SPRR1B, SMARCA5, SVBP, RNF168, C1D, GOLGA6A,
NCAPG, KRT81, GUK1, ZNF236, LCE1F, TFAM, ATP6V0B, MAX, JUN, PNISR, SOFU1, EEF1G, H2BC26, ECT2, NRBP1, MRPL49, ZWINT, GOSR1, BARD1, TTF1, DSCR4, BACC1, RAD9A, GAR1, GOT2,
RMP24, CUL1, RPS4X, KRTAP5-8, PSMG4, POM121C, SDHC, RNASEK, TIPIN, MYH9, NOTCH2NLA, HIKESHI, EGR2, SMARCE1, SLC25A33, FAF2, GEMIN7, EIF1, RBMXL1, GLRX3, EIF4G1, FUBP1, KRTAP4-7, PRDM10, TFRC,
ATP6AP1, MRE11, CYFIP1, MED12, GNL3L, UBE2NL, COX20, RBM42, ACTR3, IST1, XYLT2, TFDP1, IARS2, EXOSC10, TRMT10C, PRP4K, ZMAT5, RPL7A, CDAN1, THAP5, SLF1, CEP55, RBM48, POTEG, PGS1,
ZNF492, BUB1B, AFG2B, PDCD11, FXN, ZNF559, UXT, CEP44, UBE2V1, PABPC1, CFAP20, COX19, WDR83, KRTAP5-1, TUBA3D, EIF5AL1, PARL, GFER, ARPP19, URM1, MMGT1, AKR1B15, TIMM13, HNRNPF, BUB1,
SOS1, LIMS3, CD3D, CCDC137, TBCA, NIPBL, TEX19, E2F3, FBL, HMGB3, PPIE, FGFR1, PTTG2, TIMM9, RAB6A, ICE1, UNC50, YY1, LSM11, H3-4, TAX1BP3, PPP1R2, UBA3, NHERF4, LEMD2,
ATG9A, SPRTN, TEAD1, SLC7A5, SLC25A5, EIF3H, RPE, HEPN1, ATAD1, KRTAP19-6, AMY1B, TTLL5, FAM86C1P, CPAP, ATP6AP2, OLA1, NDUFB3, ORC3, CEP78, KRTAP4-11, ELP6, RPL26L1, ATMIN, FOXM1, PTP4A1,
NBAS, ACR, RAD21, AP2S1, VHL, RFPL4A, METTL15, TPT1, LIG1, PYURF, AQP7, FAR2, ADSL, CCDC12, COQ4, NFYA, H2AC4, WWTR1, LUC7L2, TRAPPC12, CCNYL1, FKBP1A, INO80, MRPL45, HMGN4,
ASPM, NKAPD1, RALBP1, RCN2, EXTL2, RABL2A, ZNF181, LENG1, SPRR2G, CCNL1, DRD5, RANBP2, AK6, PSMD8, VPS51, SFTA2, PIH1D2, DDT, DROSHA, LAGE3, HSPE1-MOB4, PWP1, MYL12A, RELA, BOLA3,
SELENOW, PPRC1, PRDX2, AFG2A, TBCB, TCEAL9, RSPH9, METTL3, CEMIP2, H2AC18, TIMM50, WBP11, KRTAP21-2, PIGY, GET3, NDOR1, NSMCE1, CNOT1, FDXR, H2AC11, CTAG1B, EMC7, ACER1, SPMIP10, SAE1,
ATP5MC2, CRLS1, MPHOSPH6, ZNHIT6, SKP1, RFT1, MCTS1, KLF16, ELOVL4, PDE4DIP, MTFMT, EIF4B, TAF1D, H2AC20, RNPC3, EMC4, GSK3B, ITGB5, PTMS, ATP5MG, MT1E, FKBP9, VPS50, FAM133B, MT1A,
PPP1CA, POC1A, TFG, HARS1, OIP5, SEL1L, ZC3H3, ELP5, UMPS, ZNF705D, LAMTOR3, DPH1, ELP1, IFNL2, ACTG1, H2BC12, LTF, SPCS1, USP14, ARPC2, CELSR2, GPX4, GYPB, EP400, TLK2,
POMZP3, CWC25, SMG7, API5, BCAP31, SCAF1, ZEB1, NDUFB9, FAM168A, HNRNPA1L2, AQP12B, PA2G4, ASCC3, TRMT11, H3C15, HMGA1, SUGT1, CNTNAP3B, CUL4B, SLC38A2, HMGB1, MED22, NELFE, LIMS1, UBAP1,
RUMY4, HUS1, SLC25A41, MT1B, OTOP1, GTF2H4, DIS3, EWSR1, CRKL, MRPL10, WNK1, GNB1L, EPCAM, KIF4A, GTF2H2C, LGI1, NSRP1, SEC16A, PSAT1, NUP42, FOXJ1, FAM91A1, UGT2B17, DEXI, RTCB,
EIF4H, PFDN1, GAK, RAP1B, PTBP1, MCPH1, DDX3X, USP17L5, RFK, MRPL41, NPHP3, ZNF212, HOXA9, FAM171B, PRADC1, TIMM23, PYROXD1, CALML6, SLC6A8, CD177, AP2M1, ADH5, PNKP, TUBE1, NUP50,
CCDC174, NRBF2, HNRNPA1, CXADR, TRIM61, ALDH9A1, H3C11, RHBDF1, LIN54, MED9, KDM1A, TADA3, FAM204A, SOD2, NUP98, PRB1, H2AC12, CTNNBIP1, KLRC2, COG4, NASP, PFDN4, ARHGEF38, HSD17B7, MAGED4B,
WNT6, TBC1D31, ERI2, LARP1, DNAJA1, FCGR1A, BRI3, H3-3B, CCDC82, NMT1, BRCA1, PGD, MAGEA12, LENG8, RPRD1B, MT1F, SNRNP40, CIRSR, CEP290, SMCHD1, SUB1, GPI, CD200, H2AJ, DCTN6,
SSB, UQCR11, SMG1, ITM2B, SCGB1C1, FDX1, STX5, CLASRP, ELL, ODF1, EPHA10, DSTN, SSX5, KANSL3, SCARF1, ZNF431, DDX55, LENEP, CSN1S1, PIGC, DOHH, TUBB2B, CXCL2, PGK1, DEF8,
KRTAP17-1, MRPL36, MBIP, CERS2, COA5, NHLRC4, ARHGAP11B, GPR61, BMF, COX7B, ZNF486, YPEL5, CENPH, MPHOSPH8, RPS19BP1, RTRAF

Screen: Cell-essential genes in PCI-30
Genes with a Scaled Bayesian Factor (BF) greater than 0 were identified as fitness genes (hits) for this cell line in this CRISPR screen. The modified BAGEL analysis computed gene-level BFs by the sgRNAs by averaging them instead of summing them. A 5% FDR threshold was used.
Cells: PCI-30 (Cancer Cell Line)
Setup: Timecourse, 14 Days
Phenotype: cell proliferation
